# Cell-essential genes in HPAF-II

Organism: Homo sapiens
Source: BioGRID ORCS
Library: TKO (Toronto Knockout) v1 (CRISPRn, knockout, Cas9)
Format: Pool, negative selection
Genes scored: 17226
Analysis: BAGEL
Hit criterion: Score.1 (Bayes Factor) > 3.0
Study: Steinhart Z (2017), PMID 27869803

Genes with a Bayes Factor (BF) above the threshold of 3.00 at an FDR of 5% (FDR < 0.05) were identified as fitness genes (hits) for this cell line in this CRISPR screen.

Hits (2173):
NCBP1, FZD5, XRN2, TKT, CIAO2B, TPK1, EFTUD2, SKIC8, LSM7, KPNB1, VPS28, YARS1, PGD, POP5, DPAGT1, POLR2L, KIF18A, WDR7, MCM3, TIPARP, CSTF1, KIF11, THOC2, PRPF6, PRPF19,
CPOX, SF3B1, MTFMT, ILK, DTL, ACO2, CENPW, SNRNP70, CENPA, RCC1, TICRR, VARS1, SRSF1, CYFIP1, MRPL4, CLTC, PFAS, POLG, HNF1A, SARS1, CTDP1, TFB1M, CCT7, AQR, PPP1R8,
SSU72, CCT2, SKA3, DAZAP1, COPA, NCKAP1, SACM1L, SF3A2, COX10, PSMA5, NOP2, MAK16, POLR2A, CCNK, FARSB, WLS, AARS2, PSMB1, INTS9, SF3B5, RUVBL1, PGP, POLR2B, NARS1, METAP1,
WDR74, CHMP2A, NUP133, ELP6, COPB1, MRPS14, HDAC3, INTS6, FLII, SEC63, HNRNPM, TXNL4A, UMPS, HSPA14, NUP98, WARS2, DDX46, NR2C2AP, XPO1, PPP2R1A, PES1, OIP5, TWNK, GFM2, PSMA1,
VCP, WDR43, MCM5, POLE2, AFG3L2, DNAJA3, AIRIM, CNOT3, DHPS, TRRAP, NSMCE3, NOP16, YARS2, RACK1, TAF1A, RMP64, NOL10, NUP85, DDB1, TARS2, GNL2, EEF2, NUP43, SMC2, PSMA7,
MRPS24, PCID2, EGFR, POLR3A, PLK1, PSMG3, UPF2, OSGEP, NUP205, GINS3, RRS1, FASN, MYC, DLST, UTP6, CPSF2, NCBP2, NUP88, PITRM1, NOL6, COQ5, MCM7, CTPS1, ATP6V1A, ACTR10,
DDX39B, INTS3, RPA1, E4F1, SRBD1, HAUS5, ELP5, TUBGCP6, SCAP, CTU2, ENO1, LONP1, RBM48, COA7, AURKB, NHLRC2, UTP4, POLR2H, U2AF2, PSMD14, NOP56, TRIM28, CPSF4, COQ6, RBM25,
TCF7L2, TOP1, DCPS, NUCLEOLIN, IARS1, GMPPB, POLR1C, GFPT1, GUK1, RRAGA, GART, EIF4A3, POLR2E, SYS1, CENATAC, CDX2, QARS1, CLP1, ANAPC2, TRNAU1AP, FARS2, WRAP53, DHX37, PDCD11, MPDU1,
DHX15, PDCD7, ATP1A1, PCNA, SUPT6H, NUDT21, TNPO3, DPH2, KAT8, AARS1, BUB3, ZBTB35, CCT4, NLE1, ELL, CDC5L, THAP11, NUP153, TEDC1, PSMD3, TBCD, RPL12, POLR3C, EIF3B, POLR1A,
COPB2, GTF2B, FIP1L1, SAE1, ODR4, ALDH18A1, ATP6V1B2, DPM2, PGM3, PRPF3, SOX9, INTS15, EDF1, TTF1, TUBGCP3, ISG20L2, ARCN1, MRPL28, IARS2, DNAAF10, DDX55, NAE1, CHAF1A, MED23, SMC5,
DIS3, PSMB4, UTP25, HNRNPU, GRWD1, GRHL2, DGCR8, PRPF39, HCFC1, NRF1, EXOSC8, COPS6, ACTR1A, DPH1, PWP2, GTPBP4, IMP3, CUL3, DONSON, CDC16, SNW1, VRK1, HJURP, DDX20, RPS5,
PKMYT1, IMP4, BYSL, CHD1, ELAC2, RTF1, PSMD13, PPWD1, LIAS, PTCD3, EIF3A, VMA12, ALG1, GTF3C5, RABIF, PMPCB, USPL1, UPF1, MVK, GTF2H4, NCAPH2, ARL2, SF3B2, ZNF407, TBCE,
TLN1, CENPM, PRMT1, DNM1L, POLR3H, SPTLC2, DOLK, SNUPN, RRM1, GARS1, IMPDH2, TTC7A, NVL, CNOT9, TFRC, ATP6V0B, MRPL13, INTS2, YBEY, EIF3D, EIF3G, MED16, HGS, PPP5C, DARS2,
PSMA2, SKA1, ATP5F1D, GFM1, PTPA, SNRNP200, WDR3, SRRT, MED18, NUP62, EIF3I, DCAF1, RABGGTB, SCO2, FPGS, NOL9, FBXO42, LAMTOR2, ERCC2, CIAO1, RAD9A, RAD51C, PSMG1, BUB1B, DDX41,
SRSF2, KIF23, OXSM, CUL1, RAE1, AFG2A, KRI1, GPI, NPLOC4, LENG1, SYMPK, UTP18, DDX6, GNL3, ROMO1, NUP160, PSMC3, VARS2, WDR1, CARS2, SNRNP25, CDK2, LUC7L3, MRPL57, RNGTT,
WDR70, DTYMK, PSMD1, IWS1, ANAPC5, SMG1, RNPC3, SLC7A6OS, FUBP1, DDX56, PGS1, CHMP6, RPS19BP1, ALG5, MIPEP, DHODH, UXS1, WEE1, POLA2, SDHB, POLR1E, PELO, TIMM44, NAT10, SPDL1,
SAMM50, NUP188, CTNNB1, ATP2A2, ACLY, COPS4, SF3B3, ZNF217, AAMP, TOP2A, DAD1, FECH, ATP6V1H, GPS1, TIPRL, SEH1L, NAA25, ALG14, DNA2, VMA22, MRPL46, ISCU, NDUFS2, THOC5, NSF,
DDX21, USP39, ELP2, EXOSC7, INTS8, CCT3, MRPL43, TIMM10, PAFAH1B1, UBR4, RPL8, EXOSC4, CSNK1A1, RIC8A, PPP1R12A, RRM2, EFR3A, YJU2, SRSF11, NSMCE4A, SLC2A1, RPL18, HSCB, MTG1, POLR2I,
PMPCA, LSM11, MARK2, YTHDC1, PFDN2, NDC80, UROD, STARD7, RPA2, RPTOR, COPS3, ALG3, CENPP, AHCY, TRAPPC3, RIOK2, ILF2, RPUSD4, IBA57, MRPS15, UFSP2, KDM8, MECR, STK11, PHB2,
LPAR2, UBA3, SNAPC2, BCL2L1, MFAP1, RPN1, MESD, AASDHPPT, SLU7, NFS1, CIAO3, CDK4, CPSF1, MRPS5, MRPL37, DNM2, CENPE, NUDCD3, PMM2, JUNB, ELP4, MCMBP, RMP24, TRAPPC1, POLR2C,
ACTL6A, HINFP, RPP40, DHX35, INTS7, DDX47, POLR1H, SSPN, NDOR1, TAFAZZIN, RPP38, HEXIM1, TRMT6, PDE12, NAPA, SBNO1, PKN2, PPAN, NCAPG2, SARS2, FH, NMT1, TBCC, SREK1, YJU2B,
DHX8, TSR1, SART3, LTO1, WDR26, METAP2, NSL1, USP5, DRAP1, TUBG1, DPH5, RANBP2, UQCRC1, CHERP, ELP3, SCFD1, BIRC5, MTOR, WDR5, ATP6V0D1, MASTL, POLA1, NOC4L, TTC27, DPM3,
ALG12, SLC25A19, PPCS, PHF12, DIMT1, HEATR1, DDX59, CIT, BRF2, NUDC, UFC1, TIMM50, MYBBP1A, TUT1, MBTPS2, FTSJ3, NDUFB10, RCC1L, RPP21, VHL, SPRTN, EIF3M, PPCDC, ATP6V1C1, SPC24,
TEN1, SNRPD3, CCND1, CDC20, PHAX, NKTR, G6PD, USO1, COQ2, WDR48, DAP3, SNRPB, EXOC7, CMTR1, WDR33, DCTN2, BCS1L, INTS10, MED9, NANS, RBBP4, MIOS, MRPL38, RUVBL2, SLC25A26,
SUZ12, RPN2, PRP4K, TAF1B, CFAP410, UBA1, ING3, CDK9, CHD4, PARS2, TUBGCP2, ACACA, BAZ1B, CCDC86, EWSR1, CTR9, WDR75, LARS1, YEATS4, IGF1R, PSMC5, DNAJC11, LIPT2, TAF6, U2SURP,
TBL3, CSTF3, NDUFAF5, SNRNP48, GEMIN5, RARS2, KTI12, HEMK2, RANGAP1, CRNKL1, PSMB3, CHEK1, KATNB1, VPS25, PRPF31, XRN1, WARS1, LSG1, MED12, OGT, VPS45, ATP5F1A, WDR83, EIF2S1, COASY,
WDR25, SP1, HARS2, DDX52, COQ3, TEFM, TONSL, POLG2, CYB5R4, MTCH2, DOCK5, CAD, EXOSC6, DDOST, DET1, MRPL20, RNASEH2A, DHX33, PPP1R15B, NDUFA11, TIMM23, TXN2, SNRPA, MTREX, HM13,
METTL3, ORC3, GANAB, GFER, PI4KA, PPP1R10, GRK2, SLC25A1, EIF4A1, SCGB1C1, TRAPPC5, NOP14, MIMS1, MRPL16, RPIA, EMC1, MRPS34, RIF1, PRPF38B, EMC6, FLAD1, ANAPC4, ATP5F1B, MED25, TOP3A,
TAF5L, DYNC1H1, RFC2, TTI2, MRPL15, TANGO6, CHKA, ARIH1, RPAP2, CDCA3, ALG2, RPS21, NUMA1, BUD23, BRF1, MEPCE, NDUFAF3, RARS1, MAU2, USP9X, PTPN23, PAF1, CNOT4, MED30, EMC4,
PSMD11, MBTPS1, PTBP1, NDE1, GINS2, RPS2, UXT, BLM, PAK1IP1, STK35, ARFRP1, RNF40, CPSF3, CELF1, IPO13, UBE2I, DDX42, ELN, RFT1, NUP93, PPP1R7, FNTB, AP2S1, MRPL14, UCHL5,
LAS1L, PCBD1, UFL1, EXOSC3, HSPA9, POLR3K, ELP1, LIN52, LIG1, COPS5, ZDHHC19, DDX5, GINS4, WRN, EIF2B1, NARS2, USP7, COX4I1, COL1A1, RPL31, AHCYL1, MRPS27, PAXBP1, TCP1, NELFB,
UNC50, AURKAIP1, TUBD1, KNL1, WDR46, DCAF7, ABCB7, RPL13, ORC5, ALG11, PTPMT1, LRR1, CRKL, ALAS1, ALG6, DHX9, PSMD8, THG1L, FBXO28, SRRM1, SPOUT1, PKM, SNRNP40, TRMT61A, PCYT1A,
BUD31, LIG4, TRMT5, GTPBP3, RTTN, CPSF6, IPO9, ZNHIT2, RAPGEF1, SPC25, MDH2, MYBL2, NDUFC2, MARS2, SDAD1, MRGBP, MRPS11, PDSS2, MFN2, BHLHA15, LSM14A, TEX10, DDX27, TMEM201, SS18L2,
URB2, NXF1, ALDOA, POLR1F, FERMT1, KLF16, NOPCHAP1, OTUB1, CAB39, NAPG, MMS22L, NAA35, INTS4, DDX28, ARGLU1, VEZT, MED26, SLC35B1, DDX23, PSMB2, SLC13A2, MOGS, FARSA, UTP23, CHCHD2,
IPO11, TFB2M, MAX, TSG101, NELFA, GALE, FLCN, MTIF2, ZC3H8, NDUFB8, ZCWPW1, ZFP91, BRD4, CNOT1, OPA1, SMC1A, HSD17B12, MRPS23, USP8, BRD8, PRPF18, SMC6, GPR20, SKA2, NUP155,
BRCA2, COQ4, ACHE, TAF1C, DHX36, EPRS1, MRPL53, HYOU1, HASPIN, OGDH, ATL2, NPEPPS, C8orf33, CEBPZ, MCM4, VPS4B, EIF2B5, SEC61A1, PNKP, EXOSC2, RBBP5, TRIM37, CENPK, DKC1, EXOC8,
STK40, SPTSSA, NEMF, SCO1, PSMD4, CCT6A, PSMB7, POLR1G, COX19, YRDC, POP1, VPS33A, SAMD4B, UROS, CNOT2, IER5L, KEAP1, UBE2H, UTP15, NUP107, JADE2, POLR2D, ICE2, UBTF, AFG2B,
SGF29, SNRNP35, MED4, SF1, MED11, HSD17B10, DDX1, CSNK2B, RAD51D, DBR1, PRKRA, RPF1, DAXX, MPI, PRPF4, CTC1, CDK13, FEN1, TRIAP1, VPS18, TACC3, TPX2, SUPV3L1, PTK2, GTPBP8,
GCN1, EIF1, ZNF207, WDHD1, CCNA2, DNAAF5, MPRIP, TYMS, PPP6R3, DHX16, GRPEL1, STT3A, RNF20, TMED10, SPCS3, MRPL12, GBF1, GET3, CYC1, TIMM13, ZMAT5, SNIP1, CDCA8, PMVK, POLR3D,
INTS1, ATP6V0C, UTP11, GNB1L, MRPL11, AIFM1, TECR, ACADVL, PDCL, SOD2, GTF3C3, NDUFS7, ALAD, INCENP, COG8, NCAPH, GTF3C1, CDC123, PARP10, CENPN, AGR2, IDH3A, SMARCA5, SNAPC4, LIG3,
MRPL21, PRMT2, NAA10, USP36, PREB, HMBS, CBLL1, POLE3, ATP6V0A1, RAD50, ZZZ3, RINT1, UGP2, SRFBP1, DHDDS, PDRG1, DLX2, PGLS, TIMM22, NDUFA2, HNF4A, MRPL22, LRWD1, PNPT1, HAUS7,
DMRTC2, DNMT1, RPL27A, SDHAF1, ZC3H18, NDUFB7, RAF1, SEC13, CRK, TMED2, FBL, XPO6, FKBPL, POLR2G, TBP, SGO1, KDM2A, USP37, SETDB1, EMC3, RAB7A, SEC16A, RTF2, TUT7, KLF6,
RPS15, CRLS1, GLRX5, EXOSC5, ARMC7, NAA15, TSR3, RBBP6, SUPT5H, GET1, DLG5, PPP1CA, PSMC4, CABIN1, DNAJC8, SF3A3, CDT1, CTU1, SUPT3H, RACGAP1, NUBPL, MED22, NKAP, MAD2L2, EIF6,
COX5B, MYOM3, ATP6V1D, RASSF8, SLC25A10, PPP4C, MRPL54, SMC4, MDN1, DNLZ, ABCF1, CFDP1, MRTO4, SIN3A, BLTP2, FBXW11, ADIPOR1, UBA5, EARS2, KAT5, KARS1, NFRKB, EXOSC10, RNF168, QRSL1,
PPIL1, MVD, COX15, PSMC2, NOL12, ZPR1, ZNF143, ANKRD17, MMS19, NSMCE2, MARS1, GPN2, ARPC1B, ZBTB17, DHFR, GATB, DDX18, AP2A1, HLCS, ADM5, ARMC5, ZBTB11, POLRMT, TXNL4B, MRPL18,
EXOC1, REXO1, TBCB, PFDN1, MED6, PCF11, RNASEH2B, HAUS3, JMJD6, MIDEAS, RNASEH1, AKIRIN2, RETREG3, IPO7, COPZ1, CD151, XPO5, MCM3AP, PSMB5, SSBP4, TEAD3, TPR, ATP5ME, HTATSF1, TOMM40,
PABPN1, CNPY2, PNISR, PPIH, GTF3C2, GMPS, SMARCB1, ATP5PB, PUF60, WDR18, PPIL4, HEATR6, ISCA2, CEP192, CLCC1, BRIX1, ATR, DLD, ECD, NCSTN, COPRS, SRRD, TERF2, DOHH, FDX2,
ZMYND8, CFAP298, GMNN, MRM3, PSMD2, RPP30, TMEM147, NEDD1, KANSL3, MRPS2, NUP214, BRAP, CSE1L, TELO2, ADSL, FCHO2, PTCD1, EHF, NUP37, NUP58, KDM6A, MRPL47, CUL2, NDUFA13, ALG9,
PIK3CA, CDHR3, NOC3L, RPS10, ZMIZ1, ADAT3, PET117, THOC1, MED17, MRPS12, COG4, CIP2A, GNB2, TM2D2, SEM1, YME1L1, MGAT1, CAP1, DSCC1, TOE1, CDC37, C1QBP, RPS9, MPHOSPH8, GGPS1,
PSMD6, AFDN, MIS18A, NOL8, MTX2, CEP97, EIF2B3, DUSP4, LRPPRC, TTI1, ZSWIM8, RPL7, RPS18, COPE, MCAT, COG2, TUBB4B, MRPS28, UQCRQ, WDR82, PSMA3, FURIN, PSMA4, RPLP1, COPG1,
RPL38, DSN1, MRPL34, SNRPE, RPS15A, ETF1, PHB1, UBL5, DIDO1, INTS5, RPF2, RPLP0, CDC73, NDUFB9, SMARCD1, POLR1B, UFSP1, ATP6V1E1, IPPK, SRSF7, NIPSNAP1, ARPC4, RPE, CLASP1, EGFL7,
NASP, DMAP1, SPMIP4, BCAT1, GCSH, LIPT1, MAT2A, KPNA2, SOD1, RGP1, WDR36, METTL16, GTPBP10, ROPN1, RPL11, NOL7, CRIPT, PGGT1B, LARS2, NKAPD1, DHX29, YAP1, GPKOW, PNO1, NDUFV1,
COQ7, SYVN1, SCD, HSP90B1, NOA1, LSM4, TLCD1, SURF6, RBBP7, CDK6, RSL1D1, HSF1, CKAP5, MRPL45, PGK1, SFPQ, KIF22, ILF3, COX6B1, THOC7, SRCAP, EIPR1, CHAF1B, LYRM4, ZRSR2,
KATNA1, CLASRP, U2AF1, MRPL19, DNAI7, MRPS6, CSDE1, ANKRD49, BAP1, SENP2, RPL19, XRCC3, ECT2, HSPA8, GRSF1, RTN4IP1, IREB2, RPS4X, LRP5, PRORP, CS, GADD45GIP1, SEL1L, NPAT, SDR39U1,
SEC61B, RFC4, FOXA2, KCTD10, MTHFD1, POP7, PNN, ERGIC3, CTNNBL1, YY1, ATF7, CHTF18, UQCRC2, CDKN2A, EIF4G1, VAC14, INTS14, PRELID3B, RCOR1, GSPT1, RBM33, PHF23, SP3, HSPA5, SF3B4,
SEPHS1, TRIR, ROGDI, FBXL13, INTS11, PSMC6, ACRV1, SRP72, RRAGC, ZC3H3, CDC6, PSMC1, VPS39, SMC3, INPP5A, EAPP, AP5Z1, HNRNPK, CINP, SLC38A2, AP3M1, NRBP1, TRUB2, SMAD4, TRMU,
ESRP2, ALG13, NAA20, EIF2S3, UAP1, VMP1, RHPN1, SMIM17, RFC5, MRPL23, NOP9, SNAPC1, GTF2A2, POLR1D, HAUS8, SPTLC1, NDUFS3, RPLP2, MED20, RPS13, SNRPF, GPS2, CREB1, TSR2, UBA6,
RPL4, CENPI, NDUFA8, SIPA1, CSNK1A1L, NHP2, RBM28, POLD1, EML3, PRELID1, ZBTB7A, PDHA1, RAB11FIP4, NOP53, TSEN2, SDHA, NGDN, CORT, ARL10, HEATR3, SRP54, DNAJC21, MRPS18B, RRP1, VPS13D,
CENPT, NSA2, DDX54, TUBGCP5, RBFA, SLIRP-OT1, RPS6, DCTN5, RPS16, TSFM, TFPT, TAF13, ZMAT2, PLRG1, STOML2, NUF2, PYCR1, ASB6, FDFT1, B4GALT3, HOATZ, PDE4DIP, VPS8, METTL17, HUS1,
PRPF8, EIF1AD, FKBP6, ACTR3, PARP1, PCOLCE, DHX38, MSMB, FIG4, TMEM184A, ITPR2, ZC3H4, TBCA, DCTN3, KLF3, OSBP, KDELR2, SRF, ELF3, CCS, DYNLRB1, TXNDC17, CCNB1, MRPL10, NIP7,
CCT5, TADA1, SHMT2, ATG9A, HBS1L, MRPL40, POLE4, THOC6, ALYREF, DLX6, FSAF1, BRAT1, GPN1, COMMD9, NPC1, P3H4, RPS11, ZNF17, ZNF875, PIP5K1A, HOMER3, NDUFAF1, RPS27, ITGAV, PSTK,
CDK2AP2, SDHAF3, SRD5A3, COP1, HOXD13, CARM1, CENPO, DPM1, ASXL3, LYRM9, GID8, DICER1, ORC4, NRBP2, ATP6V1G1, OR7C1, MSL1, CCDC61, ALKBH4, DMAC2, PDCD5, PTDSS1, LHFPL4, PPM1F, H4C1,
AP2M1, PCBP1, SEPSECS, BTBD1, SOCS3, OR6Q1, KBTBD12, SMNDC1, DNAJC9, SECTM1, VPS29, MRPS9, TRAPPC11, SNAPIN, TMED7, RAD51, EPB41L5, LTV1, BIRC6, SLC26A11, ZNF574, MAGOH, SNU13, RCL1, GLE1,
GPER1, WNK1, SNRPD2, EMC2, LCN8, CCDC137, SMG7, EIF5B, SRM, LIMS1, RBM15, CNNM4, COMMD10, LRRC27, KRCC1, ASTL, HNRNPUL1, ZCCHC9, NDUFB6, HNF4G, RSAD1, XPO7, STPG3, FAM90A1, TINF2,
MAFA, TFDP1, TSLIG3B, BCAS2, DDX24, GTF2A1, HMGCS1, MRPL9, NAA38, ANKRD52, DIAPH3, BCCIP, BARD1, LENG9, PFN1, VIRMA, PPA1, CYP2A7, ATRIP, KANSL2, RBM18, SDHD, TMEM41B, MRPS26, RAC1,
TOMM70, RPS29, RPL9, TRMT112, SASS6, CELA2B, SACK1H, COG7, TUBGCP4, BRD7, RBM17, ANAPC13, SFSWAP, MICOS10, TP53RK, COA5, C9orf78, AMD1, RPL10A, C5AR1, GALK1, FKBP2, ELAVL1, ANKRD11, VENTX,
DDX49, CDKN2A-AS1, ARL6IP1, DNTTIP2, RWDD1, PCYT2, TMEM248, VIPAS39, BORA, PSMD7, RBM19, ZFR, WDR77, ALG8, NOM1, TMEM258, MED27, TCF4, DDI2, URB1, MRPL39, RILP, KLK3, COX6C, CENPC,
SLMAP, NOP10, NKD1, SNAPC3, DORIP1, APOF, TAC1, ORC6, EFCAB10, PNPLA2, TRMT10C, XRCC2, SPACA4, RER1, EXOC4, EIF4EBP2, PSMB11, ACAT2, ERCC6L, PRKCZ, SF3A1, PUM3, ACTB, HMGXB3, ELOF1,
CENPL, BSG, EHMT1, PIGS, DPF2, NSUN4, NAA30, NDUFAB1, LAMTOR5, ERAL1, 9142, NCAPD2, COG1, AGO2, YWHAB, HAUS4, KAT14, ITPK1, PMF1, CNOT6, NEK1, BCKDHA, ARHGEF15, SAPCD2, ATP6AP1,
CEP85, EME1, RPL10, ASNS, GPN3, TCERG1, MTO1, UTF1, SAP18, WDR59, HYCC2, TCIRG1, TMEM132E-DT, SLC13A5, NCOA4, ARPP19, IRS1, FAM228B, SUCLG1, VHLL, ANKLE2, CARS1, STK31, EIF4E, XAB2,
ATP13A1, API5, GTF2F1, STX18, GNA13, COA3, KIF20A, CENPS, KCTD14, EXOSC1, GTF2H5, CDC23, THAP12, NUBP1, CRYGB, ATIC, TRIT1, NCOA5, SOX12, SURF2, NCAPG, CDC40, PIPOX, LTB4R, VPS37A,
BAZ1A, SMDT1, FAM209B, ASCC3, STN1, HAUS2, MRPL27, KDM5C, PFDN6, SLC34A1, BOP1, CACUL1, FBXO41, UQCRB, PHOSPHO2, CXXC1, SNF8, STX4, CFAP20, NFU1, MEAF6, AMH, ZBTB45, RBM22, FABP3,
CDK12, CHCHD5, FTO, CHCHD1, NOLC1, MAPK14, METTL1, TAF11, PIGU, NUTF2, PSMB6, ARHGDIA, PRKRIP1, KIF2A, IL1RN, CEP57, RABGGTA, GLYATL1, SAMHD1, SPOP, ANHX, OR8I2, DARS1, TAF12, SPRR2G,
STAG2, SSB, HMGCR, VPS53, CBLC, SGO2, DYSF, TTK, UQCRFS1, POU2AF3, MED8, TRAPPC4, HIPK1, SUPT4H1, OR11H6, NUP35, PIK3R2, COG6, ZNHIT6, HYPK, ZNF660, RNF8, CCDC121, ATP5F1C, HESX1,
TBC1D10B, ASH2L, UNC45A, SLTM, NAPEPLD, PGAM2, OR5J2, YEATS2, CASC3, VPS33B, DNAJC2, ATG3, CUX1, MRPL51, HES1, TRIM16, DROSHA, WASF2, REG4, RPL36A, SCRT1, NCLN, KCNE1, ALKBH7, UTP3,
DLAT, SPAG5, THAP1, ZNF85, PAQR4, HNRNPL, DNAJB9, SLBP, BHLHE41, POFUT4, DCTN6, WNT7B, ATF7IP, TNPO1, ICE1, RBM14, NADK, CFAP144, BORCS6, NSMCE1, KRT83, LCE3C, TRAPPC14, CELF5, CRCP,
LACTB, CYB561A3, SLC25A22, PARD3, SERINC4, RIN1, ZFAND1, USHBP1, FOXO1, MRO, ESRRA, MED15, EIF2B4, VXN, MTRF1L, EXOC5, ZSWIM5, APEX2, COPZ2, DDX31, MRPS18A, ATMIN, MAP2K3, KPNA6, VTI1A,
DDX10, STIP1, FERD3L, TXNRD3, MKRN2OS, OR14A16, NDUFS1, FNBP4, LCMT1, SULT1C4, ARID2, ERCC4, CCNH, BTBD2, CYP4Z1, DNAAF11, NAA50, DUS4L, PFDN5, TRIB1, TFR2, ARHGEF25, IMMT, DEPDC1, ZNF629,
MRPL44, TIGD3, RAB3A, SLC33A1, PPRC1, RBBP8, EDC3, RNMT, TMEM263, LRRC43, DDN, RIOK1, SLC35A1, FNTA, SLC25A52, SUDS3, KLHL7, GORASP2, PPP1R11, RPRD2, PRMT7, MXI1, CYP3A43, PRC1, TBC1D24,
RPAP1, NME6, FOXK2, ZFC3H1, MRPL41, NOSIP, NTMT2, UNC119, FGF12, CSRP3, BAD, IFITM5, EED, PRDX1, MTMR7, INHBE, CAMLG, WBP11, TTC1, PAXIP1, AMZ1, CDC45, SDHAF2, PLAC9, STT3B,
GET4, PRMT5, RUSC1, SAP25, IL38, ORMDL3, TEAD1, ICMT, MMP28, CD2BP2, CKS2, MRPS31, SLC16A3, UBE2Z, TMEM163, SEPTIN8, UTP20, GHSR, RSU1, SRSF9, ATP5MC2, ADGRF3, ADAT2, CDC50A, SSR1,
NOP58, P2RY13, AP3S1, CHPF, PYGM, RNF187, WNT10A, SMR3B, MAFK, PILRA, GCGR, FNDC8, MLST8, KNOP1, RAD1, SRSF3, CLNS1A, MRPS17, C1orf216, UBA2, LILRB5, KIF15, BICDL2, ZBED3, TUFM,
MOSPD3, SCGB2B2, SLIRP, MRE11, SAMD12, SLC8B1, ADAMTSL4, LINGO3, RNASEK, MIEN1, CCL24, ST3GAL6, FOXRED1, TMC8, LAGE3, RD3L, ZNF697, RNF4, TMEM131, COQ9, HERC2, MED13L, CNGA3, AHCTF1, PTPN11,
MTRES1, GJC3, RPL29, MAP3K13, OSGEPL1, DIPK2A, ZNF345, STAC3, IRAG2, RFC3, MPV17, MAGEF1, JDP2, VPS4A, PAEP, ZNF707, CLSPN, TUBE1, FAM178B, SEC11A, H2AX, BAIAP2L1, SCYL1, ICAM3, HOXB5,
PSMD12, KCNK4, PHF10, POLR3F, THOP1, HCRTR1, PPME1, USP12, LMLN, PORCN, NDUFA6, RBM20, DUSP5, CAPZB, RHPN2, ICOS, MMGT1, OR8J3, RNF113A, CLDN3, TIMMDC1, PPIL2, OR5D14, PPP1R12C, IFNW1,
ACAD9, NDUFA1, GNLY, KAT7, POLE, SNX22, ZNF84, TOMM22, COX11, NDUFS8, MIS18BP1, MED31, FADD, SMG9, EIF4ENIF1, PAXX, ZFP41, AANAT, CEP55, NHLRC4, TGFBRAP1, ERCC3, TFAM, NFATC2IP, PXN,
MCPH1, PAIP2, RELA, IGBP1, CCL3, TMEM192, CENPQ, RAB1A, SCNM1, KCTD11, RNPS1, SPANXN4, CYB5A, TNFRSF12A, RPAIN, MCCD1, MECOM, IGFBP6, ATF1, ADGRV1, GSTA4, GPR142, MAPK3

Cells: HPAF-II (Pancreatic Adenocarcinoma Cell Line)
Setup: Timecourse, 20 Doublings
Phenotype: cell proliferation
